Gene set: BRD-K99074976
Species: Homo sapiens
Database: Harmonizome dataset LINCS L1000 CMAP Chemical Perturbation Consensus Signatures
Set type: small molecule perturbation
Association: gene-small molecule associations by differential expression of gene following small molecule perturbation
Measurement: gene expression by L1000 assay

Increased expression (262):
GADD45B, ZNF544, COMMD9, COA3, RMND5B, PLA2G6, COPS7B, SAC3D1, AGBL5, ERI3, GTPBP8, PRR15L, ZNF710, BANF1, RWDD2B, AKIP1, IFITM2, LILRP2, MRPL48, MACROD1, FANCA, TBCD, CTAG2, MMACHC, NABP2,
ANAPC2, EXT1, NIPSNAP1, ZNHIT2, SPANXD, ZNRD2, ETV4, KIAA0319L, DDX41, MRPL11, FAM193B, COG4, GATD3, CD48, PIAS2, POLR2E, TARBP2, BDNF, TMCO6, CFP, GATB, MRPL2, IL15, TRPM2, RPH3AL,
RANBP17, MAP3K11, HSPBP1, TTLL1, HMG20A, CNGB3, MID1IP1, LPO, UQCC1, ATG7, H2BC14, LSM12, HOXC10, PSME3, GPR39, MRGBP, SUPV3L1, RBMS3, OBP2A, GRTP1, POLR2D, ACOT8, OSM, ALG12, PIK3IP1,
SCNN1G, MGMT, BABAM2, UROD, RNASEH2A, SIGIRR, FBXL18, CPSF4, PTPN4, CIAO1, FIBP, COMMD4, CD79B, PNPO, MRPL28, NFYC, LYRM4, ANAPC15, KCNC3, ERAL1, SPATA20, FARS2, EMC6, ATP8A2, TAF1C,
ABO, BIRC5, PLEKHO1, SLC25A23, KCNC4, LINC00623, RTL8A, NTHL1, HOXB9, MICU1, STK16, NHP2, GPX1, PDK2, DHX58, PCLO, SCN1B, C22orf31, C12orf43, ASB9, UFM1, CCNF, LSM4, PTPA, LDB1,
MRPL49, TRIM3, C1QTNF1, TBX5, TNP1, TM9SF4, TNNT1, THAP4, MAP3K12, NUP62, PPM1F, PRDM16, SOCS7, DHODH, MT1E, MTSS2, WNT16, GAMT, PRICKLE3, PAAF1, IFITM3, NCDN, KLHDC4, NREP, DNMT3A,
ABCB11, ATF6B, PRM1, DNAL4, ZNF580, ARF3, YJU2, NT5DC2, YWHAE, LAGE3, GRM4, ASPSCR1, CDK6, CNP, XAF1, REEP5, TFDP3, DDX19A, ASB13, HCFC1R1, WDR18, PRM2, RARA, IL27RA, TLX1,
GINS2, ATN1, ATP5ME, CACNA2D2, TNFSF10, NOX4, PARVB, AIF1, C1orf159, NIPAL3, RPRM, MYL6B, SIPA1, TBC1D2, DDB2, RBM3, CHRNA4, SLC1A7, PXMP4, RBBP9, NKIRAS2, SYNPO, WDR41, TSSC4, MYG1,
H1-4, ZNF821, FAM86C1P, PPIE, MGST2, METTL17, SFI1, MRPS34, MCRS1, REX1BD, UPB1, OGFRL1, SF3A3, TACC3, CYP2R1, PCGF2, TSPAN12, DTNB, PRR4, H2BC3, ATP5MC2, FGFR4, APOBEC3A, FNDC11, SMUG1,
SNRNP40, GABRA1, ZNF444, PGAP2, AREL1, GNG13, EDA2R, DDX6, URM1, CHKB, RAD51B, MLST8, TADA3, VCX2, PDLIM7, ANKEF1, RBPJL, NXT1, CIRBP, ANGPT1, GPR18, TUBA4A, SSX3, G6PC3, ZNF408,
MRPL9, PTCH2, CDKN3, L1TD1, HIGD2A, NSD1, DGKZ, UROS, SCAND1, ARSL, SH2D4A, HHAT

Decreased expression (206):
PLCXD1 RBBP6 TOP1 ZNF510 USP20 GPM6B BAMBI LALBA SMCHD1 EFNA1 TAS2R1 GOSR1 SH3BP5 MARK3 ZNF529 MAP2K1 PRDM10 RMC1 SLC27A6 GDPD3 SEMA6D UBE2A OPN3 FUT9 TREML2
STAM BAZ1A PGK1 LRP4 PDE1B ZBTB43 GFPT1 TMF1 PER2 LHFPL2 FNBP1 FCHSD2 FMOD HK2 PDE8A ZNF432 TIPARP SPP1 TMED5 ZNF274 TBX4 PSIP1 CAB39 CCR4 SERPINB13
CDK2 THOC2 TSHB MAP3K7 LPIN2 EXOC6B TWF1 PPBPP2 KIF24 ZNF506 ZFAND5 GNE BCL10 CDC37L1 XIAP ZNF493 GNRH1 HAND2 CELF3 IL4R RCOR1 FLRT1 TXNRD1 AREG PCDH9
DOK5 TOR1AIP1 TUT7 ZFC3H1 MTM1 RGS6 STK38L RFPL3 SEL1L PRDM4 ZNF143 ZNF165 ZNF117 CA5B GREB1 ACTL8 MTO1 HIVEP1 WDR47 DGCR5 MAN2A1 MARCHF3 MORF4L2 PDIA6 DDX10
CNOT1 PGR ITPKB YIPF6 USO1 TOX4 KDM7A SLC25A5 IQGAP1 CYP11B2 UGGT2 ZNF280A ZC3H13 MTDH NT5DC3 NOL4 TAOK3 AHCTF1 TM9SF2 HPGD MTHFD2 FH EML1 MOB1A BTAF1
SNRK BPGM TRIP11 MED17 AIFM1 OR6A2 ZBTB11 TENT5A RALGPS1 SPAG9 BTN1A1 ZNF135 SSTR2 AFF1 OR7A10 SCRG1 SIX6 ALMS1 GABPB1 CENPE TCEAL2 TNKS2 MC5R EGLN1 KHDC4
SLC19A2 SRCAP NPC1 PTPRE GCC1 TOX3 ANKRD17 MS4A5 KRT1 MANF DNAJB9 SDF2L1 NPHP4 SRPK1 GJA4 ADTRP SH3GL2 GAN RGS17 CSN2 SPATA2 MAML3 SIGLEC6 P4HA1 CYP27B1
ARHGEF18 TWSG1 LTN1 NEMP1 ZNF177 PI4K2A GCM1 FOXJ1 FCGR1A WDR26 GLO1 NHLH1 SLBP RAPGEF2 BAHD1 HSPA13 RSRC2 IL33R RNF111 F13A1 ADCYAP1 FRYL JAG1 SERINC1 RFX3
PDPK1 OR3A3 IFNA17 CTSE HDAC4 TAX1BP1
